BRD-K57080016_-666_SKM1_6.0_h_80.0_um
Homo sapiens, Harmonizome dataset LINCS L1000 CMAP Signatures of Differentially Expressed Genes for Small Molecules

Set type: small molecule perturbation
Association: gene-small molecule associations by differential expression of gene following small molecule perturbation
Measurement: gene expression by L1000 assay

Increased expression (90):
PLCB1, CDH11, STC2, MAN1A1, ENPP2, NTRK2, GSDMB, ALCAM, IDO1, CHN2, APOBEC3G, HECA, RGS1, CDK19, FOXN3, VPS28, HMGCS1, BHLHE41, DEPP1, GRB10, SLC7A5, NPR3, AUTS2, PNRC1, PCCA,
WDR7, TWIST1, TSC22D3, APLP2, GPNMB, ALDH2, CLIC4, ACADVL, CYTIP, PSAP, CPE, RPS6KA2, FHL1, TCEA1, DDIT4, H1-0, RYBP, DAPK1, TXNIP, CCDC92, PCK2, FIG4, H1-10, DUSP1, MYOF,
CYFIP2, DMXL1, MYO1D, SYT1, YPEL5, PTGER4, APOLD1, AARS1, RBPMS, MDFIC, ZMYM2, ITM2C, PHGDH, SLC7A11, MARCHF8, MICALL1, SERPINI1, ADIRF, MAP7, 1060P11.3, GARS1, PDE4DIP, ENPP4, CSTA, BASP1,
HDAC6, CXCR4, TFAP2C, TPBG, HOXB2, NMRK1, GADD45A, DZIP3, SLC38A1, SOCS2, WARS1, CCNG2, ASNS, BTG1, AQP3

Decreased expression (130):
- DUSP7 (dual specificity phosphatase 7)
- LAPTM5 (lysosomal protein transmembrane 5)
- NR2F6 (nuclear receptor subfamily 2 group F member 6)
- CCT2 (chaperonin containing TCP1 subunit 2)
- EMP1 (epithelial membrane protein 1)
- ABHD2 (abhydrolase domain containing 2, acylglycerol lipase)
- DKC1 (dyskerin pseudouridine synthase 1)
- PPIF (peptidylprolyl isomerase F)
- NOP16 (NOP16 nucleolar protein)
- CXCL8 (C-X-C motif chemokine ligand 8)
- C3 (complement C3)
- RRP1B (ribosomal RNA processing 1B)
- UTP14A (UTP14A small subunit processome component)
- MRPS12 (mitochondrial ribosomal protein S12)
- TUBA4A (tubulin alpha 4a)
- CALD1 (caldesmon 1)
- DUSP6 (dual specificity phosphatase 6)
- AGT (angiotensinogen)
- MAT2A (methionine adenosyltransferase 2A)
- PRKAR2B (protein kinase cAMP-dependent type II regulatory subunit beta)
- CCL2 (C-C motif chemokine ligand 2)
- MAP2K3 (mitogen-activated protein kinase kinase 3)
- EXOSC4 (exosome component 4)
- IFI44L (interferon induced protein 44 like)
- PNO1 (partner of NOB1 homolog)
- HBE1 (hemoglobin subunit epsilon 1)
- TFB2M (transcription factor B2, mitochondrial)
- MAGEA12 (MAGE family member A12)
- GPRC5A (G protein-coupled receptor class C group 5 member A)
- GTPBP4 (GTP binding protein 4)
- POLE3 (DNA polymerase epsilon 3, accessory subunit)
- MTF2 (metal response element binding transcription factor 2)
- FGG (fibrinogen gamma chain)
- HSPA1A (heat shock protein family A (Hsp70) member 1A)
- BYSL (bystin like)
- MRPL17 (mitochondrial ribosomal protein L17)
- PTPN6 (protein tyrosine phosphatase non-receptor type 6)
- DPH2 (diphthamide biosynthesis 2)
- MRTO4 (MRT4 homolog, ribosome maturation factor)
- CCDC85B (coiled-coil domain containing 85B)
- SRM (spermidine synthase)
- TAGLN2 (transgelin 2)
- HSPH1 (heat shock protein family H (Hsp110) member 1)
- PRKCD (protein kinase C delta)
- EIF3J (eukaryotic translation initiation factor 3 subunit J)
- NAMPT (nicotinamide phosphoribosyltransferase)
- GNG11 (G protein subunit gamma 11)
- NIP7 (nucleolar pre-rRNA processing protein NIP7)
- NOLC1 (nucleolar and coiled-body phosphoprotein 1)
- POLR1C (RNA polymerase I and III subunit C)
- WDR12 (WD repeat domain 12)
- TSLIG3A (tRNA splicing ligase complex subunit 3A)
- TM4SF4 (transmembrane 4 L six family member 4)
- F3 (coagulation factor III, tissue factor)
- MFSD12 (major facilitator superfamily domain containing 12)
- PLAUR (plasminogen activator, urokinase receptor)
- WIF1 (Wnt inhibitory factor 1)
- PTRH2 (peptidyl-tRNA hydrolase 2)
- POLR1G (RNA polymerase I subunit G)
- TSPAN1 (tetraspanin 1)
- CCND3 (cyclin D3)
- UCK2 (uridine-cytidine kinase 2)
- PA2G4 (proliferation-associated 2G4)
- MT1X (metallothionein 1X)
- SPP1 (secreted phosphoprotein 1)
- HHEX (hematopoietically expressed homeobox)
- SRPX (sushi repeat containing protein X-linked)
- PLAC8 (placenta associated 8)
- IMP3 (IMP U3 small nucleolar ribonucleoprotein 3)
- HBD (hemoglobin subunit delta)
- GNL3 (G protein nucleolar 3)
- IKBKE (inhibitor of nuclear factor kappa B kinase subunit epsilon)
- TCL1A (TCL1 family AKT coactivator A)
- PPRC1 (PPARG related coactivator 1)
- CCDC86 (coiled-coil domain containing 86)
- LPL (lipoprotein lipase)
- RFTN1 (raftlin, lipid raft linker 1)
- YRDC (yrdC N6-threonylcarbamoyltransferase domain containing)
- LMO2 (LIM domain only 2)
- CA1 (carbonic anhydrase 1)
- POLR3K (RNA polymerase III subunit K)
- PRR7 (proline rich 7, synaptic)
- ORM1 (orosomucoid 1)
- SLPI (secretory leukocyte peptidase inhibitor)
- SERPINA3 (serpin family A member 3)
- FJX1 (four-jointed box kinase 1)
- SCNN1A (sodium channel epithelial 1 subunit alpha)
- NOP2 (NOP2 nucleolar protein)
- CHSY1 (chondroitin sulfate synthase 1)
- NOP56 (NOP56 ribonucleoprotein)
- PLAT (plasminogen activator, tissue type)
- TESC (tescalcin)
- DTNA (dystrobrevin alpha)
- PRSS21 (serine protease 21)
- CEBPD (CCAAT enhancer binding protein delta)
- PRAME (PRAME nuclear receptor transcriptional regulator)
- EFNA1 (ephrin A1)
- TTLL12 (tubulin tyrosine ligase like 12)
- TSEN2 (tRNA splicing endonuclease subunit 2)
- CCL20 (C-C motif chemokine ligand 20)
- SLC43A3 (solute carrier family 43 member 3)
- TM4SF1 (transmembrane 4 L six family member 1)
- LAT2 (linker for activation of T cells family member 2)
- METRN (meteorin, glial cell differentiation regulator)
- RHOBTB3 (Rho related BTB domain containing 3)
- BAG1 (BAG cochaperone 1)
- B4GALT5 (beta-1,4-galactosyltransferase 5)
- SLC35F2 (solute carrier family 35 member F2)
- CDC25A (cell division cycle 25A)
- VCAN (versican)
- JPT2 (Jupiter microtubule associated homolog 2)
- HP (haptoglobin)
- TXNDC9 (thioredoxin domain containing 9)
- MYC (MYC proto-oncogene, bHLH transcription factor)
- MAGEA6 (MAGE family member A6)
- DYRK3 (dual specificity tyrosine phosphorylation regulated kinase 3)
- FGA (fibrinogen alpha chain)
- MMD (monocyte to macrophage differentiation associated)
- PUS7 (pseudouridine synthase 7)
- MAGEA3 (MAGE family member A3)
- SRSF7 (serine and arginine rich splicing factor 7)
- PDSS1 (decaprenyl diphosphate synthase subunit 1)
- IFRD2 (interferon related developmental regulator 2)
- ALDH18A1 (aldehyde dehydrogenase 18 family member A1)
- NAA15 (N-alpha-acetyltransferase 15, NatA auxiliary subunit)
- RRP15 (ribosomal RNA processing 15 homolog)
- RRP12 (ribosomal RNA processing 12 homolog)
- DDX21 (DExD-box helicase 21)
- PPP1R14B (protein phosphatase 1 regulatory inhibitor subunit 14B)
- PNP (purine nucleoside phosphorylase)
